Set: GSE163282 12 V 2 ASPIRIN HUMAN
Species: Homo sapiens
Database: Enrichr library RummaGEO DrugPerturbations 2025
Study: GSE163282
Set type: genes differentially expressed after treatment with a drug or compound
Resource: https://rummageo.com/

Up-regulated or higher (104):
- DDX51 (DEAD-box helicase 51)
- YDJC (YdjC chitooligosaccharide deacetylase homolog)
- JPH3 (junctophilin 3)
- TCHP (trichoplein keratin filament binding)
- CPXM2 (carboxypeptidase X, M14 family member 2)
- DOCK10 (dedicator of cytokinesis 10)
- ERCC8 (ERCC excision repair 8, CSA ubiquitin ligase complex subunit)
- PTCD1 (pentatricopeptide repeat domain 1)
- GTF3C4 (general transcription factor IIIC subunit 4)
- CFAP298 (cilia and flagella associated protein 298)
- GABRD (gamma-aminobutyric acid type A receptor subunit delta)
- MCCC1 (methylcrotonyl-CoA carboxylase subunit 1)
- SNAPC4 (small nuclear RNA activating complex polypeptide 4)
- ZDHHC23 (zDHHC palmitoyltransferase 23)
- BSCL2 (BSCL2 lipid droplet biogenesis associated, seipin)
- URB1 (URB1 ribosome biogenesis factor)
- PLA1A (phospholipase A1 member A)
- INA (internexin neuronal intermediate filament protein alpha)
- DYDC2 (DPY30 domain containing 2)
- VANGL1 (VANGL planar cell polarity protein 1)
- WDPCP (WD repeat containing planar cell polarity effector)
- TMEM201 (transmembrane protein 201)
- RABEPK (Rab9 effector protein with kelch motifs)
- CYP27B1 (cytochrome P450 family 27 subfamily B member 1)
- KLHDC4 (kelch domain containing 4)
- SPNS1 (SPNS lysolipid transporter 1, lysophospholipid)
- NAP1L2 (nucleosome assembly protein 1 like 2)
- C11orf91 (chromosome 11 open reading frame 91)
- TXLNA (taxilin alpha)
- WDR93 (WD repeat domain 93)
- DHX35 (DEAH-box helicase 35)
- BTK (Bruton tyrosine kinase)
- POLR3E (RNA polymerase III subunit E)
- SAC3D1 (SAC3 domain containing 1)
- SLC7A2 (solute carrier family 7 member 2)
- THOC3 (THO complex subunit 3)
- DRG2 (developmentally regulated GTP binding protein 2)
- DDX54 (DEAD-box helicase 54)
- MYBBP1A (MYB binding protein 1a)
- CXCL2 (C-X-C motif chemokine ligand 2)
- BYSL (bystin like)
- NOLC1 (nucleolar and coiled-body phosphoprotein 1)
- RBM28 (RNA binding motif protein 28)
- DCLK2 (doublecortin like kinase 2)
- FZD9 (frizzled class receptor 9)
- PGBD1 (piggyBac transposable element derived 1)
- KCNK13 (potassium two pore domain channel subfamily K member 13)
- KHDRBS3 (KH RNA binding domain containing, signal transduction associated 3)
- RPUSD2 (RNA pseudouridine synthase domain containing 2)
- POLR1G (RNA polymerase I subunit G)
- CMTR1 (cap methyltransferase 1)
- EXOG (exo/endonuclease G)
- HS3ST3B1 (heparan sulfate-glucosamine 3-sulfotransferase 3B1)
- IL7R (interleukin 7 receptor)
- ANKRD44 (ankyrin repeat domain 44)
- ACTBL2 (actin beta like 2)
- IPO4 (importin 4)
- CPT1A (carnitine palmitoyltransferase 1A)
- PALS2 (protein associated with LIN7 2, MAGUK p55 family member)
- OR2H2 (olfactory receptor family 2 subfamily H member 2)
- NOM1 (nucleolar protein with MIF4G domain 1)
- RAD54L2 (RAD54 like 2)
- TAF7L (TATA-box binding protein associated factor 7 like)
- ZNF689 (zinc finger protein 689)
- POLR1D (RNA polymerase I and III subunit D)
- DIS3L (DIS3 like exosome 3'-5' exoribonuclease)
- PCYOX1L (prenylcysteine oxidase 1 like)
- SMKR1 (small lysine rich protein 1)
- CYB5R5 (cytochrome b5 reductase 5 (putative))
- ZNF593 (zinc finger protein 593)
- TIRAP (TIR domain containing adaptor protein)
- ZBTB9 (zinc finger and BTB domain containing 9)
- SETD6 (SET domain containing 6, protein lysine methyltransferase)
- TARBP1 (tRNA guanosine 2 -O-methyltransferase TARBP1)
- OAS2 (2'-5'-oligoadenylate synthetase 2)
- FDXACB1 (ferredoxin-fold anticodon binding domain containing 1)
- KIF5C (kinesin family member 5C)
- AGK (acylglycerol kinase)
- NSUN5 (NOP2/Sun RNA methyltransferase 5)
- RRP1B (ribosomal RNA processing 1B)
- TUBB4A (tubulin beta 4A class IVa)
- CHAMP1 (chromosome alignment maintaining phosphoprotein 1)
- KCNN2 (potassium calcium-activated channel subfamily N member 2)
- AK8 (adenylate kinase 8)
- RCC2 (regulator of chromosome condensation 2)
- ERI3 (ERI1 exoribonuclease family member 3)
- CFAP157 (cilia and flagella associated protein 157)
- NLE1 (notchless homolog 1)
- BUD23 (BUD23 rRNA methyltransferase and ribosome maturation factor)
- PARD6A (par-6 family cell polarity regulator alpha)
- ZNF777 (zinc finger protein 777)
- JMJD8 (jumonji domain containing 8)
- PEBP1 (phosphatidylethanolamine binding protein 1)
- H2AC20 (H2A clustered histone 20)
- MOCS3 (molybdenum cofactor synthesis 3)
- RAG2 (recombination activating 2)
- PPAN-P2RY11 (PPAN-P2RY11 readthrough)
- PRMT5 (protein arginine methyltransferase 5)
- TBC1D30 (TBC1 domain family member 30)
- CREB3L4 (cAMP responsive element binding protein 3 like 4)
- TTC27 (tetratricopeptide repeat domain 27)
- TRMU (tRNA mitochondrial 2-thiouridylase)
- EML5 (EMAP like 5)
- ELAVL2 (ELAV like RNA binding protein 2)

Down-regulated or lower (78):
A4GALT, ALDH18A1, APAF1, APCDD1L, ARFGEF1, B4GALT4, BIRC2, BNIP2, CAMK2D, CDC42SE2, CHMP5, CLDN12, CLINT1, CNTN2, DNAH10, DORIP1, DPYD, DUSP5, EGLN1, FBXO34, FRYL, GGA3, GNG12, GTPBP2, HAPSTR1,
HAVCR2, HLA-G, HMX3, IL10RB, IL13RA1, INSIG1, ITCH, JMJD1C, KAT2B, KDM7A, LITAF, LONP1, MARCKS, MAST2, MBOAT4, MCU, MEAK7, MICU1, MORC3, MYL12A, NPNT, NUTM2F, PERP, PICALM, PIK3CA,
PPA1, PPARG, PRRG4, PTGIS, RAB22A, RARRES1, RFFL, RGS17, RHD, RHOF, RNF217, RSRP1, SCTR, SEZ6, SLC35D2, SLC67A2, SMIM17, STK39, SYNGR4, TEKT4, TGOLN2, TMBIM1, TOM1L1, TPM2, TRIQK,
TSC22D2, TTC33, TVP23B
